Organism: Homo sapiens
Source: Harmonizome dataset CM4AI KOLF21J CRISPRi Gene Perturbation Atlas
Set type: gene perturbation
Association: gene-gene perturbation associations by differential expression of gene A following perturbation of gene B
Measurement: gene expression by RNA-seq

Increased expression (242):
AGTR1, PRODH2, SOX14, TOMM20L, GSTM5, LRRC52, KCNJ9, MBD3L1, OLIG3, CEP295NL, HNRNPA1L2, TSGA13, PLIN4, OR51A7, INHBC, ZACN, DNAJC5B, SLC6A7, UCN, SLC5A7, ZSCAN5B, SCGN, AP5S1, CELF3, ASB10,
RSPO3, SLC30A2, NPIPA3, SPINK13, MUC20, CYP26A1, PTGS2, C2orf78, ABCA4, HIC1, RNASE9, RNASE6, GMNC, CCDC38, C8orf74, C11orf86, TRIM77, GFI1, ADGB, TRPV3, C1orf141, LCN15, RGPD4, SMIM9, CRH,
TPRX1, STKLD1, SPMAP1, PKD2L1, APOBEC3H, C1QTNF9B, IQCF1, IQCF2, SERPINA1, HTR3C, GATA5, MLANA, CCDC42, CWC22, YPEL4, SPATS1, SPMIP1, EXOC1L, PRRT1B, RAMACL, CFAP299, GARIN6, CFAP97D1, GARIN1A, CABCOCO1,
CCN3, LTA, PRG3, ACE2, TUBA3D, MTNR1B, TMEM95, OR2A2, DDX43, SYCP2, MS4A6E, PIGZ, HRH1, PLEKHG7, IRF8, ANXA13, ULBP1, GDF9, STARD6, NR0B1, S100B, C6orf118, C1QTNF9, APOBEC1, PGC,
DMBX1, MSX2, RHOXF2B, EFCAB3, SLC6A12, NPHS2, BECN2, PAGE4, TTC9B, NUPR1, VWA7, TEKT5, P2RX2, PKDREJ, F2RL3, HAVCR1, KLHL6, PIH1D2, DEFB107B, GCOM1, SCML4, KLF2, CAMK2A, WFDC6, ADAM7,
HSD17B13, SLC31A2, DCT, OR52N1, DEFB135, KCNA2, CASQ1, WNT1, SMPD1, MB, GOLGA8R, UBXN10, CTSF, DLX1, C20orf144, SAMD5, CTXN2, KCNV1, ANKRD53, PIP, HS6ST3, SYNGR4, CRHBP, CCDC177, ALOX15B,
MMP12, TAS2R40, A3GALT2, HEPACAM, TGM6, GABRG1, TMIGD3, GRAP2, NPAS4, DEFB134, LST1, MAEL, SLITRK6, C9orf50, ANKRD33, ACKR1, LRRC43, BRDT, ZC2HC1B, IRX3, LOXL4, EXTL1, OR56A4, SCIN, CEBPE,
OR56A3, EBF2, MR1, MEOX2, ADAMTS4, NOX3, CPLANE2, ADCY4, GPR34, ARHGAP32, PANK3, PLGLB1, AZIN2, OCLN, FUT1, MALL, PNMA8B, COBL, HPSE, CUL4B, EIF2B4, RHOV, LAMB1, ALMS1, FCHSD2,
DDI2, NPDC1, TRIM16, MSH5, STON1, OTUD3, VIT, DDTL, AFG1L, DYSF, CCDC25, ARFGAP3, GNAI1, APOL6, EYA4, CNTN5, SELENOI, LRRC42, CRISPLD2, ST6GAL2, ANKRD36, PLAG1, INHBA, OPRK1, ESCO1,
PIAS1, FBXO46, TTC17, MMS22L, SLC6A16, RNF128, IFT70B, ZBTB12, OR2A12, PCDHA9, UBE2QL1, PFKL, HNRNPU, ARAP2, PRMT5, SSRP1, DCAF10

Decreased expression (131):
- KCNJ11 (potassium inwardly rectifying channel subfamily J member 11)
- SLC52A1 (solute carrier family 52 member 1)
- JSRP1 (junctional sarcoplasmic reticulum protein 1)
- CLDN9 (claudin 9)
- TRPM2 (transient receptor potential cation channel subfamily M member 2)
- CPLX4 (complexin 4)
- UPK3B (uroplakin 3B)
- PARP15 (poly(ADP-ribose) polymerase family member 15)
- TSNAXIP1 (translin associated factor X interacting protein 1)
- KLHDC8B (kelch domain containing 8B)
- OLIG1 (oligodendrocyte transcription factor 1)
- ACKR3 (atypical chemokine receptor 3)
- FADS6 (fatty acid desaturase 6)
- MSC (musculin)
- ROM1 (retinal outer segment membrane protein 1)
- LOC124906892 (uncharacterized LOC124906892)
- MYL7 (myosin light chain 7)
- EPCIP (exosomal polycystin 1 interacting protein)
- H3-7 (H3.7 histone (putative))
- ERFE (erythroferrone)
- SERPINE1 (serpin family E member 1)
- DEPP1 (DEPP autophagy regulator 1)
- CISH (cytokine inducible SH2 containing protein)
- DAPL1 (death associated protein like 1)
- NPFF (neuropeptide FF-amide peptide precursor)
- AHSG (alpha 2-HS glycoprotein)
- ALDH1A2 (aldehyde dehydrogenase 1 family member A2)
- OR2B6 (olfactory receptor family 2 subfamily B member 6)
- ADGRB1 (adhesion G protein-coupled receptor B1)
- NOXRED1 (NADP dependent oxidoreductase domain containing 1)
- PPP1R13B (protein phosphatase 1 regulatory subunit 13B)
- MRPL16 (mitochondrial ribosomal protein L16)
- PRDX1 (peroxiredoxin 1)
- PNMA3 (PNMA family member 3)
- SYNPO (synaptopodin)
- SUB1 (SUB1 regulator of transcription)
- SLC60A1 (solute carrier family 60 member 1)
- EEF2 (eukaryotic translation elongation factor 2)
- CCDC183 (coiled-coil domain containing 183)
- TLCD3B (TLC domain containing 3B)
- RPS15 (ribosomal protein S15)
- POLR2K (RNA polymerase II, I and III subunit K)
- UBE2C (ubiquitin conjugating enzyme E2 C)
- RASGRF1 (Ras protein specific guanine nucleotide releasing factor 1)
- RNASE1 (ribonuclease A family member 1, pancreatic)
- MYO1H (myosin IH)
- CBFA2T3 (CBFA2/RUNX1 partner transcriptional co-repressor 3)
- ZNF69 (zinc finger protein 69)
- GNPTG (N-acetylglucosamine-1-phosphate transferase subunit gamma)
- RPS4X (ribosomal protein S4 X-linked)
- ARL5A (ARF like GTPase 5A)
- RPL32 (ribosomal protein L32)
- TECPR2 (tectonin beta-propeller repeat containing 2)
- DVL1 (dishevelled segment polarity protein 1)
- ATMIN (ATM interactor)
- MEIS3 (Meis homeobox 3)
- UBIAD1 (UbiA prenyltransferase domain containing 1)
- HEPHL1 (hephaestin like 1)
- CYCS (cytochrome c, somatic)
- GBX1 (gastrulation brain homeobox 1)
- RPL22L1 (ribosomal protein L22 like 1)
- USP35 (ubiquitin specific peptidase 35)
- RDH12 (retinol dehydrogenase 12)
- HECTD1 (HECT domain E3 ubiquitin protein ligase 1)
- HIVEP3 (HIVEP zinc finger 3)
- ITGAE (integrin subunit alpha E)
- DYNLL1 (dynein light chain LC8-type 1)
- TRIM26 (tripartite motif containing 26)
- TUBB4B (tubulin beta 4B class IVb)
- RAD51C (RAD51 paralog C)
- ARL9 (ARF like GTPase 9)
- TMEM221 (transmembrane protein 221)
- ZNF296 (zinc finger protein 296)
- ELF1 (E74 like ETS transcription factor 1)
- TRPV4 (transient receptor potential cation channel subfamily V member 4)
- MIB1 (MIB E3 ubiquitin protein ligase 1)
- SYTL3 (synaptotagmin like 3)
- SNRPE (small nuclear ribonucleoprotein polypeptide E)
- TAMM41 (TAM41 mitochondrial translocator assembly and maintenance homolog)
- SERPING1 (serpin family G member 1)
- ATP5PO (ATP synthase peripheral stalk subunit OSCP)
- TRIB3 (tribbles pseudokinase 3)
- HSBP1 (heat shock factor binding protein 1)
- RAB33A (RAB33A, member RAS oncogene family)
- SERGEF (secretion regulating guanine nucleotide exchange factor)
- NCAN (neurocan)
- PPP1R35 (protein phosphatase 1 regulatory subunit 35)
- COX14 (cytochrome c oxidase assembly factor COX14)
- MFSD1 (major facilitator superfamily domain containing 1)
- PUM3 (pumilio RNA binding family member 3)
- H2AZ2 (H2A.Z variant histone 2)
- VWC2 (von Willebrand factor C domain containing 2)
- MARCKS (myristoylated alanine rich protein kinase C substrate)
- CHCHD2 (coiled-coil-helix-coiled-coil-helix domain containing 2)
- SREBF2 (sterol regulatory element binding transcription factor 2)
- HSPA1A (heat shock protein family A (Hsp70) member 1A)
- PTGES3 (prostaglandin E synthase 3)
- CINP (cyclin dependent kinase 2 interacting protein)
- HMGN1 (high mobility group nucleosome binding domain 1)
- SYNE4 (spectrin repeat containing nuclear envelope family member 4)
- DLGAP5 (DLG associated protein 5)
- RCBTB2 (RCC1 and BTB domain containing protein 2)
- H2AC13 (H2A clustered histone 13)
- SLC5A10 (solute carrier family 5 member 10)
- UBE2F (ubiquitin conjugating enzyme E2 F (putative))
- EIF2D (eukaryotic translation initiation factor 2D)
- STEAP2 (STEAP2 metalloreductase)
- GPC2 (glypican 2)
- DDT (D-dopachrome tautomerase)
- SHQ1 (SHQ1, H/ACA ribonucleoprotein assembly factor)
- CATSPERB (catsper channel auxiliary subunit beta)
- KCNK13 (potassium two pore domain channel subfamily K member 13)
- PPP1R10 (protein phosphatase 1 regulatory subunit 10)
- RNF185 (ring finger protein 185)
- SNX11 (sorting nexin 11)
- BORCS7 (BLOC-1 related complex subunit 7)
- TMEM161A (transmembrane protein 161A)
- TOP2A (DNA topoisomerase II alpha)
- APOBEC3F (apolipoprotein B mRNA editing enzyme catalytic subunit 3F)
- MKI67 (marker of proliferation Ki-67)
- PAPPA (pappalysin 1)
- RPS14 (ribosomal protein S14)
- PFDN1 (prefoldin subunit 1)
- IGHMBP2 (immunoglobulin mu DNA binding protein 2)
- C19orf73 (chromosome 19 open reading frame 73)
- RPL19 (ribosomal protein L19)
- PEX39 (peroxisomal biogenesis factor 39)
- U2SURP (U2 snRNP associated SURP domain containing)
- RALA (RAS like proto-oncogene A)
- ZBTB4 (zinc finger and BTB domain containing 4)
- CTBS (chitobiase)

Gene list: VILL
villin like (NCBI Entrez Gene Database, 50853)
